# CPC006 VCAP 6H-qs 11-10.0

Organism: Homo sapiens
Source: Enrichr library LINCS L1000 Chem Pert
Set type: genes differentially expressed after treatment with a drug or compound
Resource: https://clue.io/

Up-regulated or higher (36):
CA4, ATP6V0E1, COCH, RNF34, ATG9A, NPHP4, CAPG, CENPS, SQOR, INHBE, SYK, NOX5, ITPR1, AKT1, INVS, PYY, ENTREP3, GRIK1, CDC25B, GJD2, ARL4A, AKAP9, DNAI2, HDAC6, SKIC2,
EPS8L2, KRIT1, POU3F2, SYNRG, PWP1, ENDOU, ADA, NUDT21, PLAAT1, XBP1, ARHGEF18

Down-regulated or lower (24):
ABCA2, ALDH9A1, ALDOA, ANGEL2, APEX1, ARL6IP4, BEX4, CA12, CD80, CEACAM5, CLEC1B, CNMD, CTNNA1, DLGAP1, DYNC2LI1, FEV, IDE, JMJD7, KAT7, KHDRBS3, NAXD, NOTCH1, PRY, RETREG2
